Arbutin_NCI-H460
Homo sapiens, Harmonizome dataset Tahoe Therapeutics Tahoe 100M Perturbation Atlas

Arbutin perturbation in NCI-H460 cell line (Tahoe Therapeutics)

Set type: drug perturbation
Association: gene-drug perturbation associations by differential expression of gene following drug perturbation
Measurement: gene expression by RNA-seq

Increased expression (100):
- ASPH (aspartate beta-hydroxylase)
- RPL3 (ribosomal protein L3)
- MCL1 (MCL1 apoptosis regulator, BCL2 family member)
- CDH11 (cadherin 11)
- LDHA (lactate dehydrogenase A)
- HNRNPA2B1 (heterogeneous nuclear ribonucleoprotein A2/B1)
- COL5A2 (collagen type V alpha 2 chain)
- EPB41L3 (erythrocyte membrane protein band 4.1 like 3)
- SPTBN1 (spectrin beta, non-erythrocytic 1)
- EEF2 (eukaryotic translation elongation factor 2)
- NEK7 (NIMA related kinase 7)
- DYNC1H1 (dynein cytoplasmic 1 heavy chain 1)
- HSP90AB1 (heat shock protein 90 alpha family class B member 1)
- HNRNPA1 (heterogeneous nuclear ribonucleoprotein A1)
- HSPA8 (heat shock protein family A (Hsp70) member 8)
- SAMD4A (sterile alpha motif domain containing 4A)
- TRIO (trio Rho guanine nucleotide exchange factor)
- FLNA (filamin A)
- HNRNPU (heterogeneous nuclear ribonucleoprotein U)
- RPS4X (ribosomal protein S4 X-linked)
- GDA (guanine deaminase)
- MYOF (myoferlin)
- CRIM1 (cysteine rich transmembrane BMP regulator 1)
- GRAMD1B (GRAM domain containing 1B)
- NPM1 (nucleophosmin 1)
- NRCAM (neuronal cell adhesion molecule)
- PDLIM5 (PDZ and LIM domain 5)
- EIF3A (eukaryotic translation initiation factor 3 subunit A)
- DNAJC5 (DnaJ heat shock protein family (Hsp40) member C5)
- FLNB (filamin B)
- MYH9 (myosin heavy chain 9)
- SLC39A8 (solute carrier family 39 member 8)
- SET (SET nuclear proto-oncogene)
- NCOR2 (nuclear receptor corepressor 2)
- NAMPT (nicotinamide phosphoribosyltransferase)
- KYNU (kynureninase)
- APLP2 (amyloid beta precursor like protein 2)
- TNIP1 (TNFAIP3 interacting protein 1)
- TPM3 (tropomyosin 3)
- MSN (moesin)
- RPL13A (ribosomal protein L13a)
- ERRFI1 (ERBB receptor feedback inhibitor 1)
- AGFG1 (ArfGAP with FG repeats 1)
- DCBLD2 (discoidin, CUB and LCCL domain containing 2)
- RBM39 (RNA binding motif protein 39)
- PCBP2 (poly(rC) binding protein 2)
- RPL4 (ribosomal protein L4)
- EEF1A1 (eukaryotic translation elongation factor 1 alpha 1)
- PSD3 (pleckstrin and Sec7 domain containing 3)
- ITPRID2 (ITPR interacting domain containing 2)
- OGA (O-GlcNAcase)
- PDE10A (phosphodiesterase 10A)
- COL4A6 (collagen type IV alpha 6 chain)
- TGFBR1 (transforming growth factor beta receptor 1)
- EIF4H (eukaryotic translation initiation factor 4H)
- HSP90AA1 (heat shock protein 90 alpha family class A member 1)
- APP (amyloid beta precursor protein)
- CXCL8 (C-X-C motif chemokine ligand 8)
- CXCL1 (C-X-C motif chemokine ligand 1)
- SFPQ (splicing factor proline and glutamine rich)
- CD109 (CD109 molecule)
- RPH3AL (rabphilin 3A like (without C2 domains))
- TXNRD1 (thioredoxin reductase 1)
- GBE1 (1,4-alpha-glucan branching enzyme 1)
- PM20D1 (peptidase M20 domain containing 1)
- RPS4Y1 (ribosomal protein S4 Y-linked 1)
- HNRNPA3 (heterogeneous nuclear ribonucleoprotein A3)
- SPTAN1 (spectrin alpha, non-erythrocytic 1)
- PCBP3 (poly(rC) binding protein 3)
- HNRNPH3 (heterogeneous nuclear ribonucleoprotein H3)
- ENAH (ENAH actin regulator)
- MKI67 (marker of proliferation Ki-67)
- EZR (ezrin)
- YWHAQ (tyrosine 3-monooxygenase/tryptophan 5-monooxygenase activation protein theta)
- DOCK4 (dedicator of cytokinesis 4)
- DDX3X (DEAD-box helicase 3 X-linked)
- SRRM2 (serine/arginine repetitive matrix 2)
- CTSC (cathepsin C)
- DST (dystonin)
- LIMCH1 (LIM and calponin homology domains 1)
- FNDC3B (fibronectin type III domain containing 3B)
- ADAR (adenosine deaminase RNA specific)
- PTPN12 (protein tyrosine phosphatase non-receptor type 12)
- RAB3B (RAB3B, member RAS oncogene family)
- PLEC (plectin)
- MTR (5-methyltetrahydrofolate-homocysteine methyltransferase)
- POLR2A (RNA polymerase II subunit A)
- GIGYF2 (GRB10 interacting GYF protein 2)
- CANX (calnexin)
- PPFIA4 (PPFI scaffold protein A4)
- CENPF (centromere protein F)
- SUPT6H (SPT6 homolog, histone chaperone and transcription elongation factor)
- NONO (non-POU domain containing octamer binding)
- YWHAG (tyrosine 3-monooxygenase/tryptophan 5-monooxygenase activation protein gamma)
- ESYT2 (extended synaptotagmin 2)
- MATR3 (matrin 3)
- KDM5C (lysine demethylase 5C)
- HIVEP2 (HIVEP zinc finger 2)
- HDGF (heparin binding growth factor)
- DDIT4 (DNA damage inducible transcript 4)

Decreased expression (100):
- GAPDH (glyceraldehyde-3-phosphate dehydrogenase)
- CD55 (CD55 molecule (Cromer blood group))
- FN1 (fibronectin 1)
- VIM (vimentin)
- TMSB10 (thymosin beta 10)
- HSP90B1 (heat shock protein 90 beta family member 1)
- PDE3A (phosphodiesterase 3A)
- FTL (ferritin light chain)
- CYP1B1 (cytochrome P450 family 1 subfamily B member 1)
- PDE4D (phosphodiesterase 4D)
- RPS6 (ribosomal protein S6)
- HSPA5 (heat shock protein family A (Hsp70) member 5)
- FNDC3A (fibronectin type III domain containing 3A)
- ZC3HAV1 (zinc finger CCCH-type containing, antiviral 1)
- PTMA (prothymosin alpha)
- SCD (stearoyl-CoA desaturase)
- S100A6 (S100 calcium binding protein A6)
- STC1 (stanniocalcin 1)
- TFPI2 (tissue factor pathway inhibitor 2)
- PLEKHA5 (pleckstrin homology domain containing A5)
- TPT1 (tumor protein, translationally-controlled 1)
- MAML3 (mastermind like transcriptional coactivator 3)
- B2M (beta-2-microglobulin)
- MT2A (metallothionein 2A)
- ADAMTS6 (ADAM metallopeptidase with thrombospondin type 1 motif 6)
- RPS24 (ribosomal protein S24)
- RPS23 (ribosomal protein S23)
- NUCKS1 (nuclear casein kinase and cyclin dependent kinase substrate 1)
- RPL31 (ribosomal protein L31)
- PITPNC1 (phosphatidylinositol transfer protein cytoplasmic 1)
- RPS8 (ribosomal protein S8)
- EGR1 (early growth response 1)
- RPLP1 (ribosomal protein lateral stalk subunit P1)
- RPL36A (ribosomal protein L36a)
- S100A10 (S100 calcium binding protein A10)
- TNFAIP3 (TNF alpha induced protein 3)
- WSB1 (WD repeat and SOCS box containing 1)
- PLCB1 (phospholipase C beta 1)
- HLA-B (major histocompatibility complex, class I, B)
- VDAC1 (voltage dependent anion channel 1)
- ASH1L (ASH1 like histone lysine methyltransferase)
- CUX1 (cut like homeobox 1)
- IGFBP3 (insulin like growth factor binding protein 3)
- RPL35A (ribosomal protein L35a)
- P4HB (prolyl 4-hydroxylase subunit beta)
- RPL7A (ribosomal protein L7a)
- RPL12 (ribosomal protein L12)
- SOX4 (SRY-box transcription factor 4)
- IL6 (interleukin 6)
- MAP7 (microtubule associated protein 7)
- RPS19 (ribosomal protein S19)
- RPS29 (ribosomal protein S29)
- RPLP0 (ribosomal protein lateral stalk subunit P0)
- HERC4 (HECT and RLD domain containing E3 ubiquitin protein ligase 4)
- RPS25 (ribosomal protein S25)
- RPLP2 (ribosomal protein lateral stalk subunit P2)
- ATP1B3 (ATPase Na+/K+ transporting subunit beta 3)
- SRGN (serglycin)
- RPS14 (ribosomal protein S14)
- TM4SF1 (transmembrane 4 L six family member 1)
- RPS13 (ribosomal protein S13)
- RPS16 (ribosomal protein S16)
- RPL34 (ribosomal protein L34)
- NCKAP5 (NCK associated protein 5)
- RACK1 (receptor for activated C kinase 1)
- SERPINE2 (serpin family E member 2)
- BPTF (bromodomain PHD finger transcription factor)
- RGS2 (regulator of G protein signaling 2)
- RPL37A (ribosomal protein L37a)
- ASTN2 (astrotactin 2)
- SLC44A1 (solute carrier family 44 member 1)
- CLIP1 (CAP-Gly domain containing linker protein 1)
- DHRSX (dehydrogenase/reductase X-linked)
- CCNI (cyclin I)
- SLC16A6 (solute carrier family 16 member 6)
- PFN1 (profilin 1)
- RPL36 (ribosomal protein L36)
- RPL32 (ribosomal protein L32)
- ACTG1 (actin gamma 1)
- ARIH1 (ariadne RBR E3 ubiquitin protein ligase 1)
- RPS27 (ribosomal protein S27)
- TIMP1 (TIMP metallopeptidase inhibitor 1)
- KIAA0825 (KIAA0825)
- ESM1 (endothelial cell specific molecule 1)
- IER3 (immediate early response 3)
- RPS3 (ribosomal protein S3)
- PDIA3 (protein disulfide isomerase family A member 3)
- LOC102724023 (glutamine amidotransferase class 1 domain containing 3B)
- AGTPBP1 (ATP/GTP binding carboxypeptidase 1)
- RBMS3 (RNA binding motif single stranded interacting protein 3)
- RPS21 (ribosomal protein S21)
- P4HA1 (prolyl 4-hydroxylase subunit alpha 1)
- BTG1 (BTG anti-proliferation factor 1)
- MKLN1 (muskelin 1)
- MTHFD1L (methylenetetrahydrofolate dehydrogenase (NADP+ dependent) 1 like)
- NDRG1 (N-myc downstream regulated 1)
- TOMM20 (translocase of outer mitochondrial membrane 20)
- RPS5 (ribosomal protein S5)
- S100A11 (S100 calcium binding protein A11)
- CITED2 (Cbp/p300 interacting transactivator with ED-rich tail 2)
